Organism: Homo sapiens
Source: Harmonizome dataset Carcinogenome Chemical Perturbation Carcinogenicity Signatures
Set type: small molecule perturbation
Association: gene-small molecule perturbation associations by differential expression of gene following small molecule perturbation
Measurement: gene expression by L1000 assay

Increased expression (21):
- IKZF1 (IKAROS family zinc finger 1)
- AGL (amylo-alpha-1,6-glucosidase and 4-alpha-glucanotransferase)
- MLLT11 (MLLT11 transcription factor 7 cofactor)
- INPP4B (inositol polyphosphate-4-phosphatase type II B)
- E2F2 (E2F transcription factor 2)
- ADRB2 (adrenoceptor beta 2)
- CSK (C-terminal Src kinase)
- CHMP6 (charged multivesicular body protein 6)
- NOTCH1 (notch receptor 1)
- CIAO3 (cytosolic iron-sulfur assembly component 3)
- MCOLN1 (mucolipin TRP cation channel 1)
- CCNF (cyclin F)
- SLC27A3 (solute carrier family 27 member 3)
- CBR1 (carbonyl reductase 1)
- PMM2 (phosphomannomutase 2)
- NR1H2 (nuclear receptor subfamily 1 group H member 2)
- ATP11B (ATPase phospholipid transporting 11B (putative))
- DCUN1D4 (defective in cullin neddylation 1 domain containing 4)
- CEBPZ (CCAAT enhancer binding protein zeta)
- LCN2 (lipocalin 2)
- PPP2R5E (protein phosphatase 2 regulatory subunit B'epsilon)

Decreased expression (38):
- LDHD (lactate dehydrogenase D)
- PCNA (proliferating cell nuclear antigen)
- SLC7A5 (solute carrier family 7 member 5)
- RFC2 (replication factor C subunit 2)
- ABL1 (ABL proto-oncogene 1, non-receptor tyrosine kinase)
- ZMIZ1 (zinc finger MIZ-type containing 1)
- DNM1L (dynamin 1L)
- ZNF586 (zinc finger protein 586)
- TP53BP2 (tumor protein p53 binding protein 2)
- SLC5A6 (solute carrier family 5 member 6)
- CCDC86 (coiled-coil domain containing 86)
- MVP (major vault protein)
- MAP4K4 (mitogen-activated protein kinase kinase kinase kinase 4)
- HSD17B11 (hydroxysteroid 17-beta dehydrogenase 11)
- EGF (epidermal growth factor)
- ADI1 (acireductone dioxygenase 1)
- CDC20 (cell division cycle 20)
- GDF15 (growth differentiation factor 15)
- DERA (deoxyribose-phosphate aldolase)
- IARS2 (isoleucyl-tRNA synthetase 2, mitochondrial)
- CCNB2 (cyclin B2)
- PLK1 (polo like kinase 1)
- COG7 (component of oligomeric golgi complex 7)
- DHRS7 (dehydrogenase/reductase 7)
- DNAJB6 (DnaJ heat shock protein family (Hsp40) member B6)
- GNAS (GNAS complex locus)
- TLCD3A (TLC domain containing 3A)
- OXA1L (OXA1L mitochondrial inner membrane insertase)
- ITGB1BP1 (integrin subunit beta 1 binding protein 1)
- CASP7 (caspase 7)
- YTHDF1 (YTH N6-methyladenosine RNA binding protein F1)
- ERBB2 (erb-b2 receptor tyrosine kinase 2)
- MAP7 (microtubule associated protein 7)
- FIS1 (fission, mitochondrial 1)
- RRP12 (ribosomal RNA processing 12 homolog)
- PEG10 (paternally expressed 10)
- RGS2 (regulator of G protein signaling 2)
- WHRN (whirlin)

Gene list: CRCGN012_HEPG2_24H:O13
cyclopentanone oxime 41.2 um perturbation at 24 h in HEPG2 (Carcinogenome)
